Organism: Homo sapiens
Source: Harmonizome dataset Carcinogenome Chemical Perturbation Carcinogenicity Signatures
Set type: small molecule perturbation
Association: gene-small molecule perturbation associations by differential expression of gene following small molecule perturbation
Measurement: gene expression by L1000 assay

Increased expression (5):
- CCNA1 (cyclin A1)
- HBA1 (hemoglobin subunit alpha 1)
- AGL (amylo-alpha-1,6-glucosidase and 4-alpha-glucanotransferase)
- SIRT3 (sirtuin 3)
- UBR7 (ubiquitin protein ligase E3 component n-recognin 7)

Decreased expression (7):
- PYGL (glycogen phosphorylase L)
- TRAPPC3 (trafficking protein particle complex subunit 3)
- BASP1 (brain abundant membrane attached signal protein 1)
- PTK2 (protein tyrosine kinase 2)
- ASAP2 (ArfGAP with SH3 domain, ankyrin repeat and PH domain 2)
- CHPF2 (chondroitin polymerizing factor 2)
- PHLPP1 (PH domain and leucine rich repeat protein phosphatase 1)

Gene set: CRCGN016_MCF10A.WT.HP_24H:I10
p-chloroaniline 100.3 um perturbation at 24 h in MCF10A.WT.HP (Carcinogenome)
